Organism: Mus musculus
Source: Enrichr library RummaGEO DrugPerturbations 2025
Set type: genes differentially expressed after treatment with a drug or compound
Resource: https://rummageo.com/

Up-regulated or higher (232):
Abca1, Abcg1, Acadl, Acadm, Acss1, Adgrg7, ADH1C, Afdn, Agap1, Ak9, Alcam, Alpk1, Amph, Anxa4, Hap1, Aplp2, Arfrp1, Arhgef3, Arpc1b, Ash2l, Atxn1, Bcl2l14, Brd1, Btbd8, Bzw2,
Ca2, Ca8, Calcoco1, Cant1, Cbx6, Cbx7, Cdc14a, Cep128, Cept1, Chchd5, Chd6, Chodl, Cirbp, Cops2, Cracdl, Crip2, Ctc1, Ctsl, Ctss, Cul1, Cxxc5, Cyp19a1, CYP2F1, Dach2, Dazap2,
Dbndd2, Ddx52, Degs1, Dhrs3, Dnaaf9, Dnaja2, Dnmt3a, Dync1i2, Dync2i1, Edn1, Efnb2, Ei24, Eml5, Enox2, Entrep1, Ephx1, Exoc1, Fam107b, Fam110b, Fam124a, Fam234b, Fam3c, Fcho2, Fkbp8, Fnip1,
Fosl2, Foxf1, Foxj2, Foxq1, Frg1, Gabbr1, Gata3, Gigyf1, Glul, Gmpr, Gpbp1, Gpbp1l1, Gpr39, Gprasp1, Gpt2, Grk3, Guca1b, Heca, Hectd2, Hexb, Hmg20a, Hook2, Hoxa13, Hsd17b11, Igsf8,
Ikzf2, Impa2, Inpp5k, Rif1, Irf2bp2, Jak2, Kansl3, Kcnma1, Kdm3a, KIAA1217, Kif5b, Klf6, Klhdc7a, Krt23, Lama5, Lemd2, Lrrc31, Lrrcc1, Malt1, Map3k8, Map4k5, Mark1, Mbd2, Mdfic, Mib2,
Mrpl24, Mrtfb, Mtus1, Mvp, Mycl, Mylip, Ncf1, Nck2, Noxa1, Nr1d2, Nr2f2, Nsmf, Numb, Pard3, Parp4, Pcbp2, Pcmtd2, Pdcl3, Pde3a, Pds5b, Per2, Per3, Pex3, Pgm2l1, Pik3ip1,
Piwil4, Pkp4, Plekha6, Pon3, Ppp1r9a, Ppp4r3a, Prdx5, Prkar2b, Cap1, Prxl2c, Psmb8, Psme1, Rabgef1, Rap1gap2, Rassf9, Rbl2, Rbm5, Rdh10, Reps2, Rin2, Rora, Rorc, Rprd2, Rsbn1l, Rtn4,
Secisbp2l, Setd2, Sap130, Sgpl1, Sh3bgrl, Sh3bp5, Six4, Slc16a11, Slc25a37, Slc26a1, Slc40a1, Slc46a3, Slitrk6, Smim10l1, Snap91, Snw1, Sp100, Sptlc3, Strn, Stx7, Sugct, Tab3, Taf4, Tax1bp1, Tc2n,
Tgif1, Tmem123, Tmem45a, Tmem98, Tmpo, Tom1l1, Lcp1, Tpbg, Tra2a, Tsc22d4, Tspan15, Ttc3, Txndc16, Upk1b, Usp11, Vill, Vps54, Vsig10, Wls, Yeats2, Ypel1, Ypel2, Zbtb4, Zdhhc20, Zfand5,
Zfp36l1, Zfp740, Zmat1, Zmynd11, ZNF362, Zranb1, Zscan26

Down-regulated or lower (560):
6430548M08Rik, A3galt2, Aacs, Aars1, Aass, Abhd17a, Abo, Acaa2, Acat1, Acbd5, Acly, Acot7, Acot9, Acox3, Actg2, Actr3b, Adamts8, Adamtsl2, Adi1, Adk, Agpat3, Agr2, Ak5, Aldh18a1, Aldh6a1,
Aldh7a1, Alg5, Angptl7, Ank, Ankrd13b, Anks4b, Ano6, Ano9, Anxa1, Anxa2, Anxa6, Ap4b1, Apof, Arf4, Arfgap3, Arfip2, Arg2, Arhgap11a, Arl1, Armcx3, Artn, Asl, Asns, Asph, Asrgl1,
Atf6b, Atg9b, Atp13a1, Atp1b1, Atp1b3, Atp2a2, Atp5mc1, Atp6ap1, Atp6v1c2, B4galnt1, B4galt6, Bcat2, Bcl2l2, Bdh1, Bet1, Birc6, Bmpr1b, Bop1, Brinp2, Bsg, Bst2, Bysl, C2cd4a, Ca9, Cad,
Calr, Calu, Canx, Card14, Cbs, Ccbe1, Ccdc127, Ccn2, Ccn5, Ccnb2, Cd151, Cd320, Cdc42se2, Cdca5, Cdk2ap2, Cdkn3, Cdv3, Cela1, Cenpm, Cfl1, Chid1, Chn1, Chpf2, Chst13, Cilk1,
Cited2, Cln5, Clptm1l, Clxn, Cmpk1, Cnih1, Cnn2, Cnot11, Cog6, Cog8, Col1a1, Col5a2, Copb2, Cope, Copg1, Copz1, Coro1c, Cpne5, Crabp1, Creb3l1, Creld2, Crybg2, Cst6, Ctxn3, Cxxc4,
Cyp51, Cystm1, Dach1, Dact1, Dbi, Dcaf4, Dclre1b, Dcxr, Ddost, Derl3, Dhcr7, Dhrs7, Dlgap3, Dlx5, Dnajb11, Dnajb9, Dnajc3, Dnase1l2, Doc2b, Dpp3, Dscam, Dtd1, Dynll1, Echs1, Eci1,
Edem1, Edem2, Eef1akmt3, Eeig2, Eif4ebp1, Eif4g1, Elp2, Ephb6, Erg28, Erlin1, Erln, Ero1b, Erp44, Fabp7, Fah, Fam186a, Fasn, Fdps, Fem1a, Fkbp11, Fkbp5, Fkbp9, Folh1, Fut1, Fxyd3,
Gale, Galnt12, Galnt18, Gars1, Gcat, Gfpt1, Gfus, Gga2, Ggta1, Gipc2, Gjb1, Gjb2, Gmppa, Gmppb, Gnmt, Gnpnat1, Golt1b, Gorasp2, Got1, Gper1, Gphr, Gpr180, Gpx3, Gstk1, H13,
H1f0, Hacd2, Hdlbp, Heatr4, Herpud1, Hexim1, Hid1, Hmgcr, Hmgcs1, Hoxb13, Hsd17b10, Hsd3b7, Hsp90b1, Hspa5, Hyou1, Dap, Idi1, Ier3ip1, Igf2r, Igfbp2, Il11ra1, Impdh1, Insig1, Ippk, Irf2,
Itfg1, Ivns1abp, Kbtbd11, Kcnc2, Kcnk1, Kcnk3, Kcnn4, Kdelr1, Kdelr2, Kdelr3, Kel, Krtcap2, Lap3, Larp4, Ldlr, Lgals12, Lipg, Lman1, Loxl1, Lrrc52, Lrrc59, Lss, Lztr1, Macrod1, Maged1,
Maged2, Magt1, Man1a, Manbal, Manf, Map2k2, Map3k6, Map7d1, Mapk13, Marchf5, Mars1, Mast2, Mat2a, Lpcat4, Mboat2, Mbtps1, Mcfd2, Med22, Med8, Mfsd2a, Mgarp, Mia2, Mlec, Mlph, Mme, Morf4l2,
Mpi, Mpp2, Mrpl17, Msmo1, Mtfr2, Mthfd2, Mvd, Mxd4, Mydgf, Myh2, Nans, Napa, Ncaph, Ncbp1, Ndufa1, Ndufb9, Necap1, Nell2, Nfil3, Nkx3-1, Npc2, Nrip1, Nsmce3, Nucb1, Nucb2,
Nudt22, Nxn, Odc1, Ogfod2, Oprd1, Osgin1, Ost4, Ostn, Otud3, P2rx6, P4hb, Pabpc4, Pals2, Papss2, Paqr8, Parp8, Pde10a, Pdia3, Pdia4, Pdia5, Pdia6, Pdlim2, Pdp2, Pdxdc1, Pebp1,
Perp, Pex39, Pex5l, Pgam1, Pgap2, Phf19, Phgdh, Phkb, Phtf2, Pimreg, Pkd2l1, Pkm, Pla2g12a, Plac9, Plcxd2, Plod2, Plp2, Plpp5, Pls1, Poldip2, Pole4, Pop1, Pop5, Ppa1, Ppia,
Ppib, Ppif, Preb, Prkcd, Prkcsh, Prlh, Prom2, Prrc1, Prrg2, Prss53, Psen2, Psmb3, Psmb4, Psmb5, Psmd13, Psmd6, Pycr1, Pycr2, Rab1a, Rab2a, Rab38, Rab39b, Rab44, Rabac1, Rack1,
Rae1, Rasd1, Rbm20, Rbm28, Rcn1, Rcn2, Reep5, Rer1, Rgs2, Rgs7bp, Rhbdl2, RHCE, Rhobtb3, Riok3, Ripk3, Rmdn3, Rnf157, Rnf186, Rnf225, Rnf7, Rnh1, Rpl13, Rpl32, Rpl7l1, Rplp0,
Rpn1, Rpn2, Rps15, Rps24, Rrm2, S100a10, S1pr3, Sack1d, Sapcd2, Sar1a, Saraf, Sc5d, Scnn1a, Sdf2l1, Sec11a, Sec11c, Sec13, Sec16a, Sec22b, Sec23ip, Sec24a, Sec24d, Sec61a1, Sec61b, Sel1l,
Selenof, Selenok, Selenos, Septin11, Septin5, Serinc3, Serp1, Sfxn1, Sgk1, Sil1, Sin3b, Slc12a8, Slc16a10, Slc16a9, Slc17a9, Slc1a5, Slc25a17, Slc25a25, Slc25a44, Slc26a4, Slc33a1, Slc35a2, Slc35b1, Slc35b2, Slc35f6,
Slc37a4, Slc38a10, Slc39a10, Slc39a11, Slc39a6, Slc44a4, Slc7a1, Slc7a4, Slc7a5, Slc7a8, Smg9, Smim10l2a, Snd1, Snorc, Sparc, Spcs1, Spcs2, Spg7, Spink5, Sptssa, Sqle, Srebf2, Srm, Srp9, Srprb,
Ssr1, Ssr2, Ssr3, Ssr4, Stat2, Stmn1, Stra6, Stt3b, Stx5a, Suco, Suox, Surf4, Surf6, Susd2, Svip, Syvn1, Taf10, Taf13, Tbc1d9b, Tbl2, Tcf19, Tead4, Tecr, Tent5a, Tent5c,
Thbs4, Timp4, Tkfc, Tkt, Tlcd3a, Tln2, Tm9sf1, Tmed10, Tmed2, Tmed3, Tmed4, Tmed9, Tmem167b, Tmem183a, Tmem214, Tmem258, Tmem35a, Tmem39a, Tmem41b, Tmem50a, Tmem50b, Tmem97, Tmsb10, Tnf, Tnfaip8l3,
Tnnc1, Tnnt2, Tpi1, Trabd, Trafd1, Tram1, Tro, Troap, Trpv6, Tsc22d3, Ttc13, Ttc39a, Ttc39c, Tuba1a, Tuba1b, Tubb4a, Tvp23b, Txndc5, Tyro3, Uba1, Uba5, Ucp2, Ufm1, Uso1, Vcp,
Vegfa, Wfdc3, Ybx3, Yipf2, Yipf3, Yipf5, Zfp697, ZNF25, ZNF791

Gene set: GSE116299 6 V 5 FOLIC ACID MOUSE
Study: GSE116299
